Organism: Homo sapiens
Source: Harmonizome dataset Tahoe Therapeutics Tahoe 100M Perturbation Atlas
Set type: drug perturbation
Association: gene-drug perturbation associations by differential expression of gene following drug perturbation
Measurement: gene expression by RNA-seq

Increased expression (100):
EEF2, TMSB4X, TXNRD1, POTEF, CCNL1, HIVEP2, PPP3CA, HSP90AB1, RPL3, GBE1, EEF1G, CD47, ADAM9, B2M, PRELID2, NUP58, SHC1, IMMP2L, MGAT5, VEGFA, HNRNPA1, EIF4A2, CITED2, ADAM10, ITGB1,
BRD2, MYL6, TMEM65, ENO1, ROCK1, EIF4B, KDM6A, CSDE1, LOXL3, CLU, EXOC6B, MATR3, YTHDC1, DSCAM, BNIP3L, ZBTB20, NFE2L1, APLP2, MSN, RALGAPA2, MACROD2, BIRC6, SREK1, PIK3C3, APP,
FBXL17, YAP1, SRRM2, EGLN1, RBPJ, HOOK2, PHC3, SMARCC1, ZNF608, TBC1D5, PDCD4, SREBF2, SCD, CSF1, YWHAG, PCM1, RAD23B, PTBP2, CEP250, BCKDHB, LRBA, PCBP2, PTK2, PTEN, SFTPA2,
VPS41, ANKRD36, CDC42BPA, ZNF292, ANKRD12, EHBP1L1, RAB6A, TPM3, PPP1R9A, CEP192, FXR1, EFNA5, ZNF160, KDM4C, PYGB, ARRDC3, AGAP1, ATP5F1A, ZNF638, PHLDA1, SAMD4A, HSP90AA1, ASPHD1, INSIG2, LUC7L2

Decreased expression (100):
GAPDH PTMA RBMS3 PDE4B CPED1 HSPA5 TPT1 FOXP1 B3GALT1 ACTG1 PDE4D NFAT5 BMP10 RPS8 ZEB1 DLG1 ANKRD11 SSBP2 SLC38A2 CCND1 MKI67 WSB1 AHNAK NAP1L1 CYB5B
RPL35A EGFR KPNB1 RPS24 RPS6 TJP1 FUS VCL SLC1A3 MYOF RRBP1 TAF1D GLI3 SPATS2L STAT1 PARP14 SLC7A1 GNB1 HDAC9 MTHFD1L CENPF CUX1 ARL4C HSPH1 RPL12
DIAPH3 HMGB1 PDE7B RPL34 ARL6IP1 LOC102724023 ZFAND3 NF1 TBCA SMC4 NFE2L2 RFC3 RPL9 RPLP1 SEC24D TOP2A S100A4 GLI2 TM4SF1 SEC31A DEK IARS1 ASH1L GPATCH8 RPS25
ZMYND8 RPLP2 TPX2 RPL32 RPL7A INPP4B GFPT1 PKP4 ATP1B3 NBEA MYO5A S100A10 RIGI EIF4A1 AHI1 KHDRBS1 CDK13 CMSS1 TACC2 NUCKS1 RPS23 SCLT1 NT5C2 RAB2A LPP

Set: Vitamin K4_SNU-1
Vitamin K4 perturbation in SNU-1 cell line (Tahoe Therapeutics)
